LJP006 HME1 3H-celastrol-0.37
Homo sapiens, Enrichr library LINCS L1000 Chem Pert

Set type: genes differentially expressed after treatment with a drug or compound
Resource: https://clue.io/

Up-regulated or higher (141):
ADAMTS1, ADD3, AGR2, AKAP13, ALDH1A1, AMIGO2, ANXA1, ARID5B, ASNS, ATF3, ATF4, ATP1B1, BAG3, BAZ1A, BBX, BCL6, BHLHE40, BLVRB, C5AR1, CBX4, CD55, CDKN1A, CEMIP2, CFD, CHAC1,
CHD1, CHIC2, CHORDC1, COCH, CSRP2, CTH, CYP1B1, DDIT3, DDX10, DDX17, DHRS3, DNAJA1, DNAJB1, DNAJB4, DNAJB9, DUSP2, DUSP5, EFNB2, EGR1, EGR3, EPRS1, FAM13A, FCMR, FOS, FOSB,
FOSL2, FRS2, GADD45B, GDF15, GEM, GLRX, GPC3, GULP1, HBD, HBEGF, HERPUD1, HES1, HMOX1, HOXA5, HOXC6, HSPA1A, HSPA4L, HSPA6, HSPA8, HSPB1, HSPD1, HSPE1, HSPH1, ID2, ID3,
IER2, IFRD1, IRS2, JAG1, JMJD6, JUNB, KCTD5, KLF10, KLHL21, KLHL24, KRT18, LBH, LDLR, LEF1, LIMS1, LRRFIP1, MAFF, MAOB, ME1, MLLT11, MSX1, NEDD9, NELL2, NR4A1, NR4A2,
NR4A3, NRIP1, OSBPL8, OSER1, PDGFC, PEG3, PELI1, PIK3R1, PKN2, PLAAT3, PLAAT4, PMAIP1, PPARG, PPP1R15A, PRDX2, PSAT1, PTGS2, RGS2, SERPINH1, SLC2A3, SLC31A1, SLC38A2, SLC3A2, SLC7A11, STAG2,
STC2, TBC1D8, TCF7L2, TFRC, TGIF1, TRIB1, TRIB3, TUFT1, TXNRD1, UBXN7, XBP1, ZC3HAV1, ZFP36, ZNF292, ZNF331, ZNF586

Down-regulated or lower (55):
- FEZ1 (fasciculation and elongation protein zeta 1)
- EREG (epiregulin)
- RAB2A (RAB2A, member RAS oncogene family)
- CCL20 (C-C motif chemokine ligand 20)
- IL1B (interleukin 1 beta)
- PFKP (phosphofructokinase, platelet)
- MARCKS (myristoylated alanine rich protein kinase C substrate)
- RELB (RELB proto-oncogene, NF-kB subunit)
- CELF2 (CUGBP Elav-like family member 2)
- TNIP1 (TNFAIP3 interacting protein 1)
- GGH (gamma-glutamyl hydrolase)
- AKT3 (AKT serine/threonine kinase 3)
- LAMP3 (lysosome associated membrane protein 3)
- PTPRN2 (protein tyrosine phosphatase receptor type N2)
- KRAS (KRas proto-oncogene, GTPase)
- MRPL15 (mitochondrial ribosomal protein L15)
- GPSM2 (G protein signaling modulator 2)
- S100A8 (S100 calcium binding protein A8)
- ORM1 (orosomucoid 1)
- LGALS1 (galectin 1)
- SRI (sorcin)
- SLC25A46 (solute carrier family 25 member 46)
- ERAP2 (endoplasmic reticulum aminopeptidase 2)
- CCNF (cyclin F)
- ICAM1 (intercellular adhesion molecule 1)
- NFKBIA (NFKB inhibitor alpha)
- FGFR3 (fibroblast growth factor receptor 3)
- TAPBP (TAP binding protein)
- ADO (2-aminoethanethiol dioxygenase)
- ENPP2 (ectonucleotide pyrophosphatase/phosphodiesterase 2)
- LAPTM4B (lysosomal protein transmembrane 4 beta)
- BHLHE41 (basic helix-loop-helix family member e41)
- CPE (carboxypeptidase E)
- HSD11B1 (hydroxysteroid 11-beta dehydrogenase 1)
- SPARC (secreted protein acidic and cysteine rich)
- NCAM1 (neural cell adhesion molecule 1)
- KYNU (kynureninase)
- CHCHD7 (coiled-coil-helix-coiled-coil-helix domain containing 7)
- PBX3 (PBX homeobox 3)
- CCL5 (C-C motif chemokine ligand 5)
- SLC26A3 (solute carrier family 26 member 3)
- CDC25B (cell division cycle 25B)
- PUF60 (poly(U) binding splicing factor 60)
- SATB2 (SATB homeobox 2)
- CEACAM5 (CEA cell adhesion molecule 5)
- LYPLA1 (lysophospholipase 1)
- POSTN (periostin)
- CXCL10 (C-X-C motif chemokine ligand 10)
- JUN (Jun proto-oncogene, AP-1 transcription factor subunit)
- RNASE1 (ribonuclease A family member 1, pancreatic)
- S100A7 (S100 calcium binding protein A7)
- HMGCS2 (3-hydroxy-3-methylglutaryl-CoA synthase 2)
- CDCA4 (cell division cycle associated 4)
- RRS1 (regulator of ribosome synthesis 1)
- S100A9 (S100 calcium binding protein A9)
